Dock8 KO mouse GSE44814 sample 2405
Mus musculus, Enrichr library Gene Perturbations from GEO

Study: GSE44814
Set type: genes differentially expressed after knockdown, knockout, mutation or overexpression of the named gene
Resource: http://www.ncbi.nlm.nih.gov/geo/

Up-regulated or higher (306):
1110028F11Rik, 1700003H04Rik, 1700040F17Rik, 2610524H06Rik, 4930408K08Rik, 4930442M18Rik, 4933412E12Rik, 5330403D14Rik, A130001G05Rik, A130038J17Rik, A430093F15Rik, A930005H10Rik, Acot7, Acoxl, Acsf3, Ada, Adm2, Adrb2, Aldh3a1, Amn, Anxa1, Anxa2, Anxa6, Aoah, Arf4,
Arl8a, Ass1, Atf3, Atf7ip, Atp1a2, Atpsckmt, B3gnt5, Bax, Bbs9, BC021614, Bst2, C130046K22Rik, C1qb, C330018D20Rik, Ca15, Cadm1, Camk2n2, Capsl, Ccdc54, Ccr2, Ccr6, Cd5, Cd69, Cd70, Cd99,
Cdca5, Cdr2, Cenpt, Cenpw, Cfl1, Cisd2, Cldn25, Clhc1, Cobll1, Col4a2, Crip2, Crmp1, Crtac1, Cryba4, Ctla2b, Cxadr, Cxcl10, Cxcr4, D130062J21Rik, D730003I15Rik, Dctpp1, DEAR1, Defb5, Dipk2b, Dnajb13,
Dnajc15, Gpt, Dph5, Dusp1, E2f1, Ecm1, Efr3b, Egr2, Eid3, Eif4e, Emilin3, Emp1, Erdr1x, Esco2, F2rl1, F2rl2, Fam124b, Fam171b, Fcgbp, Fcgr3, Fignl1, Fkbp5, Fmc1, Fnbp1l, Fos,
Fosb, Foxl3, Gadd45b, Garin2, Garin5b, Gch1, Gimap7, Gins2, Gm10113, Gm12253, Gm2a, Gm5127, Gm5820, Gm9916, Gmps, Gpc1, Gpr15, Gpr174, Gpr183, Gramd2b, Gramd4, H1f6, H2-Q8, Haspin, Haus1,
Hba-a1, Hbb-bs, Hbb-bt, Hip1, Hspa1a, Hspa1b, Ifi27, Ifng, Igsf23, Il2, Il2ra, Itga2, Itga4, Itga6, Itpr1, Jaml, Kcnc1, Kcnn4, Khdc3, Klf6, Klf7, Klra12, Klra19, Klra7, Klrb1f,
Klre1, Klrh1, Klri2, Klrk1, Kntc1, Kremen2, Krtap4-6, Krtap5-5, Lce1b, Lcn4, Ldha, Lgals1, Lgals3, Lmna, Lrrc7, Ly6a, Ly6c1, Ly96, Lyrm7, Mafb, Mafg, Map3k8, Mapk11, Mcub, Med11,
Mfap5, Mfsd2a, Mir17hg, Mmp25, Mmp9, Mpeg1, Mrps18c, Mrps24, Mrps28, Ms4a6b, Ms4a6d, Mss51, Mthfd2, Myadm, Mycbpap, Myo6, Naaa, Nfkbiz, Nme1, Nqo2, Nrep, Nrm, Nt5c, Nthl1, Nyap1,
Or2v1, Or4f58, Or52n2b, Or5p51, Or8k18, Or9s13, Orai1, Ovgp1, Padi1, Parp16, Pcna, Pdcd1lg2, Pde1b, Pdlim1, Phex, Phlda1, Pkp3, Pld2, Plek, Plp2, Ppa1, Ppp1r7, Prelp, Prr7, Prss50,
Psen2, Psmb5, Psmd6, Ptpn7, Pusl1, Rcbtb2, Rdm1, Rgcc, Ribc2, Rps23, Rtn4rl1, Rxylt1, S100a1, S100a13, S100a4, Samt2b, Sap30, Scart1, Sdcbp2, Sell, Serp2, Serpinb9g, Slc17a9, Slc22a26, Slc27a3,
Slc2a4rg-ps, Slc39a1, Slc52a3, Slpi, Socs3, Sox8, Sp6, Spata21, Sptssb, St3gal4, Stmn1, Ston2, Sucla2, Syce2, Tagln2, Tax1bp3, Tcaf3, Tcf19, Tcf7, Tdg-ps2, Tdpoz2, Tespa1, Tfrc, Timd7-ps, Tlr1,
Tmem120a, Tmem134, Tmem181a, Tmem225, Tmem238, Tnfaip3, Tnfrsf12a, Tnfrsf25, Tnmd, Tnnt1, Tnnt3, Tpbgl, Traf1, Trdnos, Trim13, Trim30a, Tsc22d3, Ttc39b, Tuba1a, Tyrobp, Uchl3, Ulbp1, Unc13b, Usp18, Vcl,
Vim, Vmn2r47, Wfikkn1, Wnt3a, Wrnip1, Zc3h12d

Down-regulated or lower (294):
Lypd2 Cyth3 Atp2a1 Clcf1 H4c3 Itgae Pou4f3 E330011M16Rik Spin2c AY074887 Csf1 Pard6g Mtln Cdkn2c Vopp1 Fam219b Klhl3 Smim48 Fbxo10 4930445K14Rik Sord Ccl5 Zmat1 Zfp97 Syde1
Spmip4 Chchd10 Dap Inafm2 Zfp960 Fahd1 Use1 Msto1 Cacna2d4 Rubcnl Mims2 Msrb2 Zfp35 Atp8a2 Klra3 A830080H07Rik Sh3bp5l Try5 Dlg4 Vegfb Dtx1 Snx33 Gabra4 Mib2 Or9m2
Stard10 Nrp1 Casp7 Fus Tnfsf10 Rtn4ip1 Ncald Lrig1 Trp53inp1 H2az2 Apol9b Igf2 Hormad1 9930111J21Rik2 Cd81 Smim24 Zfp677 Adss1 Atmin Aqp9 Rgs10 Dcun1d4 Gsto1 B3galt5 Bmp15
Smyd2 Cyp1a1 Tgtp1 Dpp4 BC034090 Pip5k1b Nod1 Mgst2 Fanci Dlg3 Rnf114 Agrn Eef2 Fam169b Atp1b1 Cryl1 Apol9a Eif4b Qdpr Plac8 H1f2 1810062O18Rik A430042F24Rik Atp6v1g2 Fmnl3
Cbx8 Pik3ip1 Tjp1 Stx1a Serpina3f Cetn2 C230098O21Rik Ifitm3 Lpar6 Zfp219 Dexi Pla2g15 Slc39a6 Orai2 Tef Chad Rnase6 Satb1 Pisd-ps1 Sesn1 Zfyve21 Cx3cr1 Cd1d1 Dusp28 Pea15a
Cxxc5 St8sia6 Klra18 Trip4 St8sia1 Grsf1 Pigyl Hjurp Prkra Gpatch11 Utp23 Trpt1 Vma22 Ifitm2 Rpl22 Pabpc1 LOC102639841 Sspo Adi1 Lax1 Prxl2c Pgghg Bcl7a Pfkfb3 0710001D07Rik
Lmo4 Ube2v1 Tsr3 Enpp1 Tmie Igsf3 Vwa5a Tex15 Gpnmb Ccr4 Tomm34 Tbc1d17 Or6c68 Slc25a35 4933411D12Rik Ddc Hoxb4 Zfp759 Alg2 Syngr2 Slc14a1 Klra8 Psap Usp20 Dnajb2
Tmem203 Kif12 Fndc10 Tgfbr3 Fbxo32 Or5ae2 Cox7a2l Dennd3 Cited4 Prnp Cd7 S100a8 Ccrl2 Junb Ccnq-ps2 Cd99l2 Ptpn5 Dmrta2 H6pd Soat2 Acat2 Fibcd1 Rflnb Ier2 Mybphl Ca1
Klra21 Rec8 Zfp629 Camkk1 Csf2ra Sec23a Plekhb2 Tmem51 Ckb Idh1 Nt5e Cibar1 Prag1 Wbp1 Extl2 Tor4a Zfp763 H2-DMa Septin8 Pdxp G0s2 Rab32 Ccl3 Ifitm1 Trat1
Pcyt2 C730026J16 Maged1 Dhcr24 Triml1 Ctse Mmp11 Cep164 Zfand1 Slc35e3 Tlr7 Tmem9 Hsd17b11 Surf1 Serpina3g Mxd4 Slc46a3 Shfl Scd2 H4c4 H2-M11 Aldh2 Cercam St3gal3 Tbkbp1
Il4 Trf Or5b107 Sh3tc1 Pheta1 Nrarp Zbtb20 Chst15 Or2ag18 Slamf7 Sall2 Xpc Tmem41a Evi5 Or10d1c S100a9 Rere Sh3bp2 Sulf2 Drosha Klra9 Vps72 Hoxb13 Dntt Wdr6
Ing3 Peg13 Slc25a22 Abtb1 Prkacb Vdr Klra10 Klhl17 Tceal3 Ifi47 B4galnt4 Slc15a2 Arl11 Btla Cnr2 Selenon Gsx2 Aqp3
